Set: A549 MESNA 10NM 24H
Species: Homo sapiens
Database: Enrichr library Sciplex Drug Perturbation Signatures 2025
Set type: genes differentially expressed after treatment with a drug or compound
Resource: https://jaspar.elixir.no/

Up-regulated or higher (498):
BAZ1A, COMT, MRTFA, TNPO3, KIAA0232, RBM20, ILF3, LARP1, TLN1, CCDC138, CLDN2, ANXA1, PCM1, SERPINE1, RSF1, TMEM131, TBCA, GTSE1, DCAF1, PDCD6IP, SLC29A2, YLPM1, NEDD4L, DNMT1, TKT,
DDX56, TROAP, HSPE1, PNPT1, BMPR1B, TUBGCP2, DDX46, CHORDC1, RAD52, AP3B1, ADNP, GGCX, DTL, GSR, AKR1C1, LGALS3BP, ROCK1, NCAPD2, IMMP1L, RPS6, TUBA1C, COPS3, FTH1, SFT2D2, GGA3,
SERBP1, CDK5RAP2, MAP4K4, GABRB3, CALM1, HDAC4, FLNB, RRP1B, RPL4, SLC7A5, CENPP, TMCC1, SNRPA, SIL1, ANKRD11, TBK1, SCD, TAX1BP1, ODR4, ATP13A3, PNKP, MYH9, HMGXB4, ZNF367, ZBTB38,
KRT8, SPTAN1, RPL18, VPS13B, SAMM50, PCNA, SUZ12, ZFHX3, SIK3, FOXJ3, IGF2BP1, EFL1, PIK3C2A, RBBP6, EIF4G2, EIF3H, TPX2, PSMD8, KPNB1, DBF4, GARRE1, MORC4, G3BP1, PUS1, NUP160,
CDS2, SOCS5, CRIM1, KHSRP, GRK5, POGZ, NOP56, ACTR2, AGO3, FLOT1, TBC1D14, TPT1, LAMB1, TM4SF1, BID, HDLBP, ATP1B3, EFTUD2, CYTH2, ATG4B, MARCHF7, OSBPL10, ARHGAP1, PLXNA2, TRAP1,
ZNF680, VCP, IFT54, RBM15, DNAJA3, EIF2AK1, PDS5B, RANGAP1, PIF1, ANXA2, GATAD2B, ATAD2B, TOPBP1, UNKL, PLEKHA6, ZDHHC24, GCLM, PHF3, NCEH1, COA1, STAM, UGGT2, PPP6R3, SNX13, NUP98,
UGDH, TEAD1, LAMA5, DNAJC11, NCAPG, RAB10, EREG, GPR107, MEGF9, PRR11, GXYLT1, RPS8, SOS2, CAVIN1, LDHA, KMT2E, ATL3, S100A10, PHGDH, USP37, PABPC1, FAM120C, CAPZB, GPX4, HSPD1,
HSPA8, CDH2, DSPP, LRRC23, NUP58, UMPS, DCAKD, HSP90AA1, AKR1C2, SLC3A2, ADIPOR2, HNRNPK, TM9SF3, UBTF, LRP5, GINS1, MNAT1, RPS24, PTPN14, CCAR1, FAM168B, HNRNPA2B1, PTGS2, NONO, RIC1,
LRIF1, EFR3A, NRDC, RARS1, LCLAT1, ACIN1, OAZ1, SAE1, KIF5B, TAF1, RPLP2, HUWE1, FANCI, RBL1, SYNE1, WNK1, PPP4R3B, CUEDC1, CHD4, PAIP1, LDHB, DEPDC1B, ZZZ3, CENPF, RPLP1,
PIEZO1, AFTPH, UNC93B1, TANK, ZEB1, XPO1, THADA, QTMAN, TMEM245, RNF38, RBM12B, NDUFAF2, HINT1, MIS18BP1, CNIH1, DNAJC24, VTA1, SRMS, PAFAH1B3, HCFC1, ALDH1A1, RPL13A, CHCHD3, MARCKS, MBOAT7,
ASPM, BICD1, CNBP, SHCBP1, AHCTF1, CD320, COG5, CDK12, MAVS, ENAH, FNDC3B, EXT1, SLC44A1, HEATR1, LMNA, SKA2, SLC41A2, XRCC5, ENO1, VPS72, FBXW7, SGMS1, CSE1L, RPL35, NFIB,
ARHGAP35, NTRK3, ACTN4, PTGES3, KDELR1, SMG1, PLK1, HECTD1, ZMIZ2, KPNA2, RPL9, PNN, KRT18, PMS1, FTL, TPM3, NAA25, ARHGAP11B, EHMT2, NUSAP1, RANBP2, CEP128, IGSF1, ETF1, MAP7,
EIF4G3, HSF1, ACTN1, SSBP2, GAPDH, CLIP1, NRCAM, TOP1, NRP2, PRPF8, SEMA3C, KATNBL1, PKM, TCF3, BRCA1, UBE2O, GPC6, EIF4G1, DLGAP5, KIF24, CLTC, LUC7L3, ZNF281, PRC1, RAB34,
RPS2, BRCA2, TFCP2, NPTN, PDE4B, UGP2, TUBA1B, DNPEP, ZNF235, PON3, MAP3K21, DCBLD2, SIPA1L3, METTL15, GPATCH2, ATP2B1, MDH2, NR2C1, CKAP5, NR3C1, SRPK2, URI1, HSPA5, FBXW11, RACK1,
SMC4, CCDC88A, SRRM1, HERC4, CHD8, TENT4B, BMPR2, YIPF5, NUMB, CCT4, BRI3BP, KAT6A, MAPKAP1, PSMD11, WWP2, TMEM41B, YES1, HMGA2, CANX, RALGAPA1, DDOST, RRBP1, UPF2, IPMK, RB1CC1,
PRRC2C, ARPP19, AKR1C3, EP300, ANKRD28, AFAP1, KIF4A, SOS1, TOP2B, TMPO, SRPK1, DPY19L1, PRKCSH, PACSIN2, AVEN, TIMELESS, CENPU, ALG8, ITGAV, JPT1, VDAC2, ZNF207, DNAJC7, IDH1, ZNF142,
GLS2, RPL30, HNRNPR, DHDDS, RPL31, SEMA3A, ADD2, USP54, TOP2A, PLEKHA1, CNOT2, RPS29, ZFR, ITSN2, VEZT, SYT1, EVA1C, CENPE, GCN1, ACACA, MGST1, NRF1, EZH2, METTL22, CAP1,
DIS3L, DST, SLC12A2, ABHD3, COXFA4, HNF1A, POLR2I, CCT3, FBXO11, ZMYM4, CCNI, ERBIN, CYCS, FXR1, CDYL, PRRC2B, ZC3HAV1, MCM4, B4GALT5, TTC21B, MIDEAS, TNPO1, PPP3CA, ZFYVE9, AURKA,
DYNLL1, NSD3, MAP2K6, POTEF, FANCA, RAB11FIP2, CTCF, GPX2, G2E3, ABL1, KIF14, MAP3K5, EHBP1, CCND1, NRBP1, CMIP, PMEPA1, CEMIP2, MKI67, MTREX, ANKS1B, H2AZ2, PLEKHB2, FNDC3A, CST3,
ABI1, SCMH1, RAB3GAP1, SERPINH1, AKR1B10, CCDC57, TMTC2, UBR4, DNAJC5, DMXL2, VPS35L, NOP2, LIN52, BABAM2, IPO7, ARPC5, MBTD1, HSPA4, TAF15, CTBP2, MAP3K4, FOXK1, MAP3K9

Down-regulated or lower (500):
AAK1, ABCC1, ABCC2, ABCC3, ABCC4, ABHD2, ACBD6, ACTG1, ACYP2, ADAM17, ADAM9, AGFG1, AGR2, AK1, AKAP1, AKAP12, AKT3, ALMS1, AMBRA1, ANAPC10, ANAPC7, ANK3, ANKIB1, ANKRD10, ANKRD30A,
ANO6, ANXA4, APBB2, APTX, ARFGEF2, ARHGAP12, ARHGAP18, ARHGAP26, ARHGEF10L, ARHGEF12, ARHGEF28, ARRB1, ASAP1, ATAD2, ATP1B1, ATP6V0E1, ATP8B1, ATRN, ATXN3, BAIAP2L1, BAZ1B, BAZ2B, BCAS3, BCL2L1, BCL2L13,
BICC1, BIRC6, BLVRB, BMERB1, BOP1, BORCS5, BRAF, C1S, C5, CA12, CAB39, CACNA1D, CACNA2D1, CADM2, CALU, CAMK2D, CAMKK1, CASK, CCDC91, CCNY, CD38, CDCA5, CDK13, CEP170, CEP350,
CFH, CHD6, CHKA, CLASP2, CLIP2, CMC1, CNNM2, CNTN1, CNTNAP3, CNTNAP3B, COL4A3, COP1, CPEB4, CREB1, CREBRF, CRLS1, CSGALNACT1, CTSA, CTSB, CTTN, CUL5, CUX1, CYB5B, CYP2S1, CYP4F3,
DAPK1, DCAF7, DDX10, DEK, DENND4A, DENND4C, DENND5B, DIAPH2, DKK1, DUSP4, EFNA5, EGFR, EIF1, EIF3A, ELF2, ELL2, EML2, EML4, EPB41, EPB41L4A, EPC1, EPC2, EPS8, ERC1, ERC2,
ETNK1, ETV6, EVI5, EWSR1, EXT2, EYA4, EZR, FAF1, FAM177A1, FAM20B, FANCC, FAR1, FAT1, FBXL17, FBXL2, FBXL20, FBXO16, FBXO17, FCGBP, FEZ2, FGD4, FGFR1, FHIT, FLVCR1, FN1,
FOSL1, FOXA2, FOXK2, FOXP1, FRYL, G3BP2, GABARAPL1, GARNL3, GCC2, GGNBP2, GINM1, GIT1, GLDC, GMDS, GNAQ, GOLGB1, GPCPD1, GPRC5A, GSPT1, GTF3C4, GULP1, HBP1, HDAC8, HEATR5A, HECW1,
HERC1, HIP1, HKDC1, HM13, HNRNPL, HOOK2, HSP90B1, HSPA9, IGF1R, IGFBP4, IL1R1, IMMP2L, INPP4B, ITFG1, ITFG2, ITGA3, ITGB1, ITGB5, JMJD1C, KDM2A, KIAA1671, KIFAP3, KIFC3, KLF3, KLF6,
KLHL22, KLHL23, KMT2A, KMT5B, KPNA1, KRIT1, KTN1, KYNU, LAMC1, LARGE1, LDLR, LGR4, LIMCH1, LIMD1, LINGO2, LPP, LRCH3, LRMDA, LSM14A, LTBP1, MACROH2A1, MAGI2, MAML3, MAP3K2, MAP3K20,
MAP3K3, MAP3K8, MAP4K3, MAPK10, MAPK6, MARK3, MAST4, MB21D2, MCM9, MCU, MEGF8, MGAT5, MGMT, MICU1, MIDN, MIPOL1, MMAB, MON2, MPG, MPRIP, MRPS34, MSH6, MTHFD1L, MTUS1, MUC5AC,
MUC5B, MYO9A, NAA40, NBEA, NCOR2, NEDD4, NFE2L2, NFX1, NHSL1, NINL, NPAS2, NR2F6, NR6A1, NRG1, NSMAF, NSMCE2, NTN4, OPA3, OPHN1, OSBPL3, P3H2, PANK3, PAPPA, PARD3B, PARD6B,
PATJ, PAWR, PCBP2, PCNX2, PDE10A, PDE4D, PDE8A, PDIA5, PDLIM5, PDS5A, PELI2, PHB2, PHC3, PHF21A, PHKB, PLA2G4A, PLAUR, PLCB1, PLEKHA7, PLEKHG2, PLEKHH2, PLOD2, PPM1H, PPP1R13B, PPP2R2A,
PPP6R2, PRDX1, PRKCA, PRKCE, PRKD2, PRKX, PRPSAP2, PSD3, PSEN1, PSPC1, PTGES2, PTGR1, PTK2, PTPRF, PTPRJ, PTPRM, QKI, RAB27A, RAB31, RAB3GAP2, RARRES1, RASA2, RASAL2, RASEF, RASSF3,
RBFOX2, RBM25, RBM26, RBM33, RBM47, RBM6, RBMS1, RBMS2, RBMX, RBPMS, RCOR3, RDH10, RERE, REV1, RFX3, RFX7, RGS3, RHOF, RHPN2, RIC8B, RMP64, RORA, RPAP2, RPH3AL, RPL15,
RPL7A, RPS11, RPS15, RPS16, RPS17, RPS19, RPS5, RPS6KA3, RTN3, S100A11, SBF2, SCAI, SEC23IP, SEC24D, SEC31A, SENP6, SEPTIN9, SERINC5, SETD3, SFTPA2, SFXN5, SH3D19, SHANK2, SHTN1, SIK2,
SIPA1L1, SKIL, SLC20A1, SLC20A2, SLC23A1, SLC25A13, SLC25A2, SLC30A5, SLC35F3, SLC39A11, SLCO3A1, SMAD5, SMARCA2, SMARCC1, SMC1A, SMOX, SMYD3, SNX1, SNX19, SNX29, SPECC1, SPG21, SPIDR, SPNS1, SPPL2A,
SQSTM1, SRRM2, SS18L1, SSH1, SSH2, SSR1, ST3GAL3, STAT5B, STXBP4, SUPT3H, SVIL, SYNE2, SYNJ2, SYT17, TACC1, TAF2, TANC2, TASOR2, TBC1D4, TBC1D5, TBC1D8, TBL1X, TBXAS1, TCEA1, TCF12,
TCF7L2, TCP11L1, TECPR2, TENT2, TFPI, TGFBI, TGM2, TGOLN2, THRB, THSD4, THSD7A, TMED10, TMEM117, TMEM123, TMEM165, TMEM192, TMOD3, TMPRSS4, TNFAIP8, TNRC18, TNRC6B, TOM1L2, TPM1, TPM4, TRA2A,
TRIM27, TRIO, TRIP12, TSPAN14, TTC1, TUT4, TXN2, TXNRD1, UBAP2, UBE2E2, UBE2H, UBE2R2, UBN1, UBN2, UBR1, UBR5, UBXN4, UGGT1, UNC13A, UNC5D, USP25, USP32, USP34, USP36, USP53,
UTRN, VAMP2, VMP1, VPS13C, VPS54, VSIG10, VTI1A, WDFY2, WWOX, WWP1, YWHAE, YWHAZ, ZBTB20, ZBTB35, ZC3H12C, ZC3H18, ZKSCAN1, ZMYM2, ZMYND11, ZMYND8, ZNF254, ZNF507, ZNF609, ZNF638, ZNF652
